Organism: Homo sapiens
Source: CM4AI KOLF21J CRISPRi Gene Perturbation Atlas, Harmonizome

Up-regulated genes (250):
A3GALT2, AAR2, ABCG5, ACP5, ACRBP, ACTL8, ADAM10, ADAM7, ADAP1, ADAT2, ADAT3, AJM1, ALDH3B2, ALKAL1, AOC1, APBB1IP, ARHGEF33, ARR3, ASB2, ASCL5, ASGR2, ATP5MGL, ATP6V0D2, BCL6B, BCL7B,
BDKRB2, BTBD8, BTK, BTNL3, C1orf105, C2CD4A, C3orf18, C6orf58, C8orf48, CA9, CACNA1I, CACNB3, CALCA, CALCR, CAPN14, CCDC17, CCR9, CD6, CDCA7, CEACAM8, CFAP126, CFAP141, CFAP276, CFAP61, CHST5,
CLEC4D, CNOT4, COL11A2, COL6A5, COL8A1, COQ4, CRABP1, CSRP3, CXCL13, CYFIP1, CYP3A43, DAP3, DDT, DDX19B, DEFB135, DMD, DNAAF8, DNAH14, DUSP29, DYNC2I1, EDDM3A, EMP1, EPO, EPX, ERFL,
ESR1, EVI2A, EXOC6, FAABTP, FAM135B, FAM177B, FBXO36, FLI1, FNDC8, FOXG1, FSHR, FXYD3, GAD1, GADL1, GAL3ST2, GALNT15, GATA1, GBA3, GBX2, GDF9, GHRH, GJA9, GLB1, GNLY, GPHA2,
GPR62, GRM2, GSDMA, GSDMB, GUCY2D, GYPB, HDAC8, HEATR9, HES3, HHIPL1, HNF1B, HOPX, HSPBAP1, HTRA4, IGFL3, IHO1, IL11RA, IL15RA, IL40, IP6K3, KCNS1, KCTD19, KRTAP5-11, L3MBTL1, LCN9,
LGMN, LIPH, LPCAT1, LRRC32, LRRC36, LRRC53, LRRC61, LTBP2, LY6K, LYVE1, MAP3K5, MED23, MESP1, MID2, MINDY2, MISP3, MMP16, MS4A4E, MS4A6E, MSANTD4, MSMP, MSR1, MTNR1B, MUC17, MUC6,
NEU3, NFIX, NIPAL4, NKPD1, NPHP1, NR1I3, NTRK2, NUCLEOLIN, NXPH3, OR10A6, OR10G4, OR1B1, OR2A14, OR2AG2, OR56A3, OR5A1, OR5B12, OTOF, PACC1, PEX1, PGAM2, PIGZ, PIK3AP1, PLAAT2, PLIN3,
PNMA8B, POU2AF1, POU3F4, POU4F2, PRAM1, PROB1, PROC, PRRT1, PRSS54, RAPGEF2, RETREG2, RGPD5, ROM1, RPL24, RPL26, RUBCNL, SAMD11, SAMD14, SCN3B, SDR9C7, SERINC5, SHE, SIX2, SLC22A13, SLC25A41,
SLC39A5, SLC44A4, SLC4A4, SLC51B, SLC5A1, SLC6A20, SLCO1C1, SMIM20, SOST, SOSTDC1, SOX8, SPATA18, SPIN2B, SPINT3, SPMIP7, ST6GALNAC2, STPG3, SYTL3, TAGAP, TBX1, TBX10, TESK2, TFAP2C, TGM6, THRSP,
TICAM1, TM4SF20, TMC3, TMEM120B, TMEM132B, TMEM35B, TMPRSS12, TREM1, TRIM10, TRPM1, TRPM8, TRPV5, TTLL10, UBE2D1, UBE3B, UBXN10, VCX3A, VRTN, VWA3A, ZC3H11C, ZIC4, ZNF366, ZNF404, ZNHIT2, ZNHIT3

Silenced gene: MTMR3
